GSE182680,GSE182683 7 V 13 DEXAMETHASONE HUMAN
Homo sapiens, Enrichr library RummaGEO DrugPerturbations 2025

Study: GSE182680, GSE182683
Set type: genes differentially expressed after treatment with a drug or compound
Resource: https://rummageo.com/

Up-regulated or higher (905):
JAKMIP1, PPP2R3A, WFDC8, SPACA9, PCED1B, SLC16A4, RNF130, PRDM9, ZNF708, TVP23C-CDRT4, NLRC5, CRELD1, CASTOR1, FBXO32, TRIM73, LY9, ZBTB20, TMEM106A, FBXL20, GJA9, SLFN13, FOXC1, OR14J1, SYT9, CYTH1,
MMP24, ETS2, TXK, ERN1, SOCS6, USP20, CSMD3, TBC1D9, CLK4, GUCY1B1, LIF, ERVW-1, DHX58, FGL2, STON2, UTY, PECAM1, PCSK7, TMEM65, C5AR2, MYO1B, MYLK3, GABRR2, GTF2IRD1, PITPNC1,
GRAMD2A, DKK3, OR7D2, ZNF605, CLN5, ZNF557, PLCE1, PCDHGC4, ARL17B, ZNF215, EXPH5, MDGA1, SLC4A4, PLXNA2, ZNF793, ENPEP, PIK3R6, PATL2, SAMSN1, SCUBE2, MLYCD, RIMBP2, CYP27C1, P2RX1, FRRS1L,
SIGLEC12, ZIM3, MDFIC, ARHGEF12, SYT1, OAS2, RGPD6, OR4K17, PABPC4L, ITGA1, RSRP1, DEFA4, CD2, FRK, OLFML2A, TP53INP1, IFT172, ACVR1, VCAN, DOCK7, NMRK1, LAPTM5, TAFA2, PMPCB, ARHGAP10,
MAFB, MON2, KCTD19, SPOCD1, ABLIM1, VPS13B, ABCD2, ZBTB25, STK17B, PIK3R5, BHLHE40, ADGRF1, JAM2, TRIM5, CAPRIN2, HEATR9, FLT4, CD84, ZNF665, CEP290, SYNE1, PLLP, N4BP2, BAIAP2L1, H1-6,
ANKRD44, SLC13A4, TDRD9, SLC11A2, NKAIN3, SGK1, SKAP1, ASTN2, SERPINB6, UTRN, NPIPB5, WDR17, PLAC8, C10orf67, TMEM132D, ZNF225, PLAAT3, FAM20A, AKAP7, APLN, GUCY1A1, USP35, NBPF10, H2BC12, PCDHB9,
RENBP, BTK, USP9Y, ZNF70, ATF7IP2, MBD5, SERPING1, USP43, C1QTNF6, PDLIM5, UBQLNL, LONP1, CCDC146, MYO15B, ENTPD4, SEC31B, HNRNPC, GNPTAB, ZC3H6, TOGARAM2, LRIG2, DGKA, ZNF814, ZNF471, RASGRP1,
CLIP4, IL6R, MPZ, H4C15, KCNK3, MEFV, CD96, SLC35E3, LAMB1, TRIM3, FUT2, ARHGAP44, ASIC1, ITGA7, YPEL3, IQCF3, PCYT1B, CADPS, PRDM1, CACNA1A, GPR155, LRRC2, CD300LG, KLHL6, NOPCHAP1,
PAG1, ZNF808, ZNF528, GARIN1A, FAM135A, NDST3, DRAXIN, SRXN1, EPN2, ADGRE5, MDM4, ACSS2, KCNRG, ERVFRD-1, ZNF831, RNASET2, INPP4B, FIG4, MS4A4E, CFAP44, ZNF382, UGT1A1, SMPD1, AGBL2, GIMAP8,
RCN3, OR5A1, TENM1, APBA2, GPRIN3, CHST12, MYO5A, MAP3K12, LRRC37A3, TF, ZC3H10, HLA-DMA, ZNF91, AP4S1, TBC1D32, CD302, APOBEC3H, TTC39B, MCF2L2, KLF8, CDH2, FSIP2, CATSPERG, HACD1, ADAM30,
LRRC3B, ZNF585A, FAM20C, BMP8B, LPIN3, EML6, ZNF713, CLMP, SMAD6, PADI4, IGFBP6, BIN2, PNMA2, LOC102724971, NBEA, COLEC11, L3MBTL1, DENND5A, TRPM6, TRPM2, POLR2J3, TBC1D8B, PSG1, OR9H1, ITGAL,
MAST4, RSPH3, SHOC1, CPLANE1, KCNJ11, LRRTM2, SOAT2, MYL9, MLXIP, MIPOL1, TNFSF10, ITGA2, P2RY10, ATP8A1, AACS, ST8SIA1, ERG, GALNTL6, YPEL2, GCNT4, H2BC15, FRMD1, PIK3IP1, MICAL1, CLIC5,
RIGI, CHRM2, TFEC, KLHL24, PREX1, NT5E, DPP4, AMDHD1, ADGRG2, KANK1, SIGLEC6, BCL2A1, RBMXL2, ATL3, MAP9, SRGAP1, DDB2, NID2, RAPGEF2, LRRC4, OR4D9, RASSF2, TNFSF14, SHOX, ZNF827,
SLC9C1, SYNJ2, NFKB1, OXNAD1, ELAPOR1, PTCHD3, ARL17A, CFH, ERO1B, TDRP, PFKFB2, ITPR1, CCDC88B, C15orf40, LRBA, ATM, NEK10, CIITA, PRUNE2, SEC14L1, RASGRP3, SYT5, ZNF862, ACOXL, KDM7A,
NMNAT3, ZBTB7C, SAMD5, FZD6, CACNB2, ZNF613, OR10H1, OR7C1, IL19, MCC, NUGGC, ARRB1, CEP85L, ANGPT1, WNT8B, ERC2, TBC1D4, OPTN, ICOS, PON3, H2BC4, ALX4, NFAM1, TNFSF8, ATP13A4,
SIDT1, SLC60A2, NEGR1, ZNF549, MEGF11, STXBP4, RNF213, EMP2, ADGRG1, CD226, CDH23, TINAGL1, PTPN4, ZNF394, EYS, PON1, MTSS1, WDPCP, LRRC69, RGS9BP, CUBN, SCN2A, PMEL, ZNF454, ARHGAP26,
IL12RB1, MANBA, PLPP6, ALPK1, GIMAP1, VAV3, CASP8, ATP8B1, RGS6, AHNAK, TTR, DNAH17, ABCG8, GAB3, NLRP14, ALDH2, RORA, PTGIS, ZFP2, IL18RAP, H2BC11, RAB32, SCGB3A1, LINC02798, EPAS1,
NPIPB13, H2BC21, PTK2B, GDPD5, PCDHB1, KCNK12, GIMAP6, GSC, SLC30A2, SORBS2, ZMAT3, VAMP5, SLC22A5, FAM90A11, FAM110C, SIDT2, CYP3A5, PRKCE, RGPD1, IER3, TMT1A, SYCP2, TAPBPL, PAWR, RILPL1,
RDH10, DDX60L, HDAC7, C6orf132, ADAMTS10, PHYKPL, NCAPG, OR1M1, BTG2, LDLRAD4, RBPMS, FUOM, ANGPT2, PXDN, TCTN1, MFSD6L, OR6A2, SNX19, TMEM154, PLAAT2, GLRA2, FNIP1, ADGRA3, VPS13C, MVP,
SLFN12, DISC1, OR4F17, FLVCR2, IPCEF1, CEP112, CCSER2, PPM1K, RGPD5, ACP5, PLXNA4, H3C7, ACOX1, PSEN2, CCDC7, IL40, PTGER4, CHFR, SYNE2, AVIL, SLC2A13, PRR33, OXR1, DNASE1, ARGFX,
AMPD3, VPS53, AKAP13, PRDM8, USP17L2, VCPIP1, SLAMF1, PROX2, KCNA3, KRABD2, EFCAB5, MYORG, SOCS2, PLPP2, MAB21L2, GOLGA8F, ZNF521, NEDD9, H2BC13, SLC41A2, SULT1B1, ADAMTS1, HHAT, DOCK11, PHLDA3,
ZNF552, LONRF2, LOXL4, ZNF169, ABCA7, GPR183, CREBRF, NLGN4Y, KCTD1, LPAR6, FREM3, VSIG4, PCDHA6, FREM1, GADD45B, RNF144A, HERC6, MSL3B, PHACTR1, TANK, SPIN3, ALPK3, AGPAT4, SPRY1, SATL1,
HLA-DQA1, CCDC136, OSBPL5, ERV3-1, BCL2L11, FER, ATP10D, EPB41L4A, ARSL, BBC3, ZNF518B, ADAM32, TMEM26, ATP10A, H2AC19, FGD2, OR2A25, NME9, MAN1A1, SCML1, EGR2, EHHADH, MORC4, SEC14L2, GBP4,
C3orf18, PLEC, OFD1, TAS2R4, MAP3K7CL, STN1, TUSC3, HEMK1, ALK, CCDC30, CLEC1B, RHOBTB1, STAT5A, SESN1, ST3GAL5, INTU, DNAJB2, CASP10, RAB26, CYTH4, NFATC2, CDPF1, ZNF141, COLQ, PLP1,
PARP15, ACOT11, ADGRG5, SP8, EIF4E3, SLC25A53, TTLL3, H2AC12, CFAP69, ARAP2, HAP1, ZNF154, NBEAL1, CTHRC1, AZIN2, ZDHHC24, RGS3, ADAM19, SNAP25, TMEM266, ZNF66, HOOK1, KCNK1, BCL2, OR52B6,
TSKS, ISG20, MYO1G, TSPYL5, GRIA3, RAB11FIP1, ANGPTL1, TCAF2, MORN3, BMF, RGPD3, HOOK3, CPT1A, ERBB3, BHMT2, BMP7, HMBOX1, SLAMF6, ZBTB37, SLC9A9, BNC1, SLC7A8, FGF13, DNAH1, ZSCAN18,
BAZ2B, PLXDC1, GPR68, ARHGEF3, SLC35F5, RNFT2, MYO18B, SGCE, OR52H1, GSDME, TAL1, RASA3, VGLL3, TAS2R8, SLC6A20, ISX, TMEM156, OPALIN, LIN28B, FLG2, MYO1E, OGDHL, TAMALIN, ICOSLG, FAM241A,
LHFPL3, CYFIP2, SERINC5, JDP2, TAS2R43, RRAS2, RETREG1, PXK, KMT2C, MAPK10, ADARB2, SVOP, FYCO1, FBXL4, NLRP1, ST3GAL1, ATXN1, CPNE3, DPPA4, COTL1, CHST6, SLC1A2, ZBTB8B, SPON1, HELB,
UBASH3B, ADAMTSL3, TAS2R3, SLC22A25, ZNF655, XPNPEP2, MED12L, POU6F1, MTMR7, TRABD2A, ANKRD36C, ZNF26, CES3, CISH, RAB37, STAT4, ZNF718, RIPOR2, FOS, GPR174, KRTAP16-1, CFAP54, PDE7A, KIAA0513, GPR18,
PRSS21, AOAH, OR5AS1, OAS1, NCALD, OR2M3, TRIM38, ZNF658, MYLK, ZBED6, ZNF506, TSC22D3, HHIP, SCUBE3, RPS6KA5, DYDC1, PARP14, GPR84, CMYA5, CNKSR3, WDR19, SHISA2, TMPRSS7, PTCH2, ZNF493,
RGS2, DCHS1, SPECC1, MYCBPAP, CH25H, SCN8A, ASH1L, TMEM63A, NABP1, C13orf46, ALS2, MDM2, ANKRD33B, TNNT3, TCP11L2, DNAAF1, PCSK4, ACBD4, MYT1L, TRAF5, EPCIP, NTSR1, PLGLB2, DNHD1, KLHL3,
CDON, TXNIP, SYNE3, SUOX, PCNX2, MRC2, PNRC1, NDN, H2BC5, SSTR2, SLC8A1, TRIM52, BBS9, IL18R1, CC2D2A, ZNF737, MAP2K6, PAPPA, PMP22, RHOBTB3, USP15, KLF9, CXCR6, P2RX4, TIRAP,
ATP7A, ANKRD36, LPAR1, TMEM200A, BRWD1, PCDHA4, MRNIP, MCAM, POU5F2, JAZF1, FRMD7, ARHGAP31, DHRS3, CLDN20, RCAN3, CA13, DUXA, GPR153, HLA-B, NFATC1, CD70, TRIM22, LRRC10, PCDH10, VEGFC,
STAT2, HECA, RNLS, CYP20A1, CASP1, RPAP2, GPR171, GABRA5, SMIM33, PSMA8, NPHP3, CDKL5, ZNF546, MIGA1, PRKCB, SLC38A4, P2RY6, RSAD2, RASSF4, ADAMTS6, ZNF556, FASN, LTBR, PIK3C2B, TAGAP,
AFF3, VSIR, ALDH7A1, C19orf67, CALCOCO1, SBF2, FLACC1, ZNF891, BCAS3, SORL1, TIAM2, C14orf39, NPIPB2, PLEKHM1, GDPD1, HECTD4, MLANA, SLFN12L, PNKD, TIGD1, TSPAN7, KDM5D, AFG2A, AMPH, FAXDC2,
KIAA1614, JAKMIP2, HTR5A, XIRP2, TAS2R9, SCIMP, ZNF175, SMIM3, CCRL2, MXRA7, CYP4V2, H2AC4, RABGAP1L, FLRT2, EPSTI1, RBL1, POLN, CDH4, P2RX7, CTSH, IQANK1, BLTP1, KDM4C, BCL2L15, ZNF280B,
VPS13D, SPTA1, KCNA6, SPTBN2, ZNF587

Down-regulated or lower (1485):
AAGAB, ABCD3, ABCE1, ABHD17C, ABHD3, ABRAXAS2, ACAA2, ACBD7, ACLY, ACOT7, ACTL6A, ACTR2, ACTR3, ADAM10, ADAMTS17, ADIPOR1, ADNP, ADNP2, ADSS2, AFG3L2, AGBL5, AGFG1, AGPAT5, AGPS, AHCTF1,
AHCYL1, AIDA, AIF1, AIFM1, AIMP2, AIRIM, AK1, AK2, AKIRIN1, ALDH18A1, ALDH3A2, ALDH5A1, ALDH9A1, ALG3, ALG5, ANAPC7, ANLN, ANP32A, ANP32B, ANP32E, ANXA1, ANXA7, AP1G1, AP1S1, AP2B1,
APBB1IP, APBB2, APEX1, API5, APLP2, APMAP, APP, AQR, ARCN1, ARF4, ARHGAP11A, ARHGAP19, ARHGAP35, ARL4A, ARL6IP1, ARL8B, ARPP19, ARTN, ASB1, ASDURF, ASF1A, ASS1, ATAD2, ATAD5, ATG3,
ATIC, ATP11C, ATP13A3, ATP1A4, ATP2A2, ATP2B1, ATP5F1C, ATP5MF, ATP5MJ, ATP6V1B2, ATPAF1, ATRN, ATXN1L, AURKA, AUTS2, AVL9, B3GLCT, B4GALT5, BABAM2, BAG2, BANF1, BAZ1B, BCAS2, BCCIP, BCHE,
BECN1, BEX3, BFAR, BLM, BLMH, BORA, BPNT2, BRCA1, BRCA2, BRCC3, BRD7, BRD8, BRI3BP, BRIX1, BTBD3, BTF3L4, BTN3A3, BUB1, BUB1B, BUD23, C11orf58, C17orf75, C1GALT1, C1orf198, C1QBP,
C4orf46, C5orf22, CABLES2, CACYBP, CALB2, CALCOCO2, CALU, CAMK1D, CANX, CAP1, CAPRIN1, CAPZA1, CAPZA2, CASP7, CBX1, CBX5, CCDC47, CCHCR1, CCNA2, CCNB2, CCNC, CCNE2, CCNI, CCNY, CCP110,
CCT2, CCT3, CCT4, CCT5, CCT6A, CCT7, CD164, CD1B, CD1E, CD3D, CDC123, CDC16, CDC20, CDC23, CDC25A, CDC42BPA, CDC45, CDC5L, CDC6, CDC7, CDC73, CDCA2, CDCA3, CDCA7, CDCA8,
CDK1, CDK19, CDK2, CDK2AP1, CDK5RAP1, CDK8, CDKN2C, CDR2, CEBPG, CEBPZ, CENPA, CENPF, CENPH, CENPI, CENPN, CENPO, CENPU, CENPVL1, CENPVL2, CENPVL3, CENPW, CENPX, CEP170, CEP41, CEP57,
CEP76, CEP78, CEP85, CERS2, CHAF1A, CHD1L, CHD4, CHD7, CHEK1, CHEK2, CHORDC1, CHUK, CIP2A, CIPC, CIRBP, CKAP5, CKS1B, CLASP2, CLCN3, CLDND1, CLIC1, CLIC4, CLNS1A, CLPX, CLSPN,
CMPK1, CMSS1, CMTM6, CNBP, CNOT1, CNOT11, CNOT9, COA7, COASY, COG2, COLGALT1, COMMD10, COMMD2, COPA, COPG2, COPS2, COPS3, COPS6, COPS7B, COPS8, COPZ1, CORO1C, COX16, COX6C, COX7B,
COXFA4, CPOX, CPSF2, CPSF3, CREM, CRK, CRKL, CRYBG1, CSDE1, CSE1L, CSNK2A2, CSTF1, CSTF2, CTDNEP1, CTNNAL1, CTNNBL1, CTPS1, CTR9, CUL4A, CUTC, CWC22, CYB5B, CYCS, CYP1B1, CZIB,
DAD1, DARS1, DARS2, DBR1, DCAF12, DCAF6, DCK, DCLRE1B, DCP1A, DCTN4, DCTPP1, DDB1, DDI2, DDIAS, DDOST, DDX1, DDX18, DDX20, DDX24, DDX39B, DDX3X, DDX46, DDX50, DDX52, DDX56,
DEK, DENND6A, DENR, DEPDC1, DEPDC1B, DESI2, DGUOK, DHFR, DHX15, DHX29, DHX33, DHX37, DHX9, DIAPH1, DIAPH3, DICER1, DIPK2A, DIS3L, DKC1, DLAT, DLGAP3, DLGAP5, DNAJA1, DNAJA2, DNAJA3,
DNAJB11, DNAJC11, DNAJC2, DNAJC5, DNAJC7, DNAJC9, DNM1, DNTT, DNTTIP2, DPH6, DPP8, DPY19L1, DPYSL2, DSN1, DSTN, DTL, DYM, DYNC1I2, DYNLL1, DYNLL2, DYNLT3, E2F3, E2F7, E2F8, EAF1,
EARS2, ECHDC1, ECI2, ECT2, EEF1B2, EFTUD2, EI24, EIF1AX, EIF1AY, EIF1B, EIF2AK1, EIF2S1, EIF2S2, EIF3B, EIF3C, EIF3I, EIF3J, EIF3L, EIF3M, EIF4A3, EIF4E, EIF4EBP2, EIF4G2, EIF4H, EIF5,
EIF5AL1, EIF5B, ELAPOR2, ELAVL1, ELOVL4, ELP6, EMC7, EMD, ENO2, ENPP1, ENSA, ENY2, EOLA2, EPRS1, ERAP1, ERAP2, ERCC6L, ERG28, ERH, ERLIN1, ETF1, ETFA, ETV5, EXO1, EXOC5,
EXOC6, EXOSC7, EXOSC8, EYA3, EZH2, EZR, FABP5, FAF2, FAM107B, FAM120A, FAM168B, FAM199X, FAM20B, FAM32A, FAM53C, FANCD2, FANCE, FANCI, FAR1, FARSB, FBL, FBXO22, FBXO30, FBXO45, FBXO7,
FBXW2, FDPS, FDX1, FEM1B, FEN1, FEZ2, FIGNL1, FIRRM, FKBP1A, FKBP4, FKTN, FLAD1, FN3KRP, FNDC10, FOXRED2, FSTL1, FTSJ1, FXYD2, FYRD1, FYTTD1, G3BP1, G3BP2, GALNT12, GALNT15, GALNT2,
GAR1, GARS1, GART, GAS1, GAS7, GATD3, GBE1, GCAT, GCLM, GDE1, GDI2, GEMIN5, GEMIN6, GEN1, GFPT1, GGA2, GGCT, GGNBP2, GHITM, GID4, GID8, GINM1, GINS1, GINS2, GINS3,
GJD3, GK, GLCCI1, GLE1, GLO1, GLOD4, GLRB, GLRX5, GMFB, GMPS, GNAI3, GNAS, GNB1, GNG4, GNG5, GNL1, GNL2, GNL3, GNPNAT1, GOLGA8A, GOLIM4, GOLPH3, GON7, GOT2, GPATCH4,
GPATCH8, GPD1L, GPHN, GPN1, GPR160, GPSM2, GRPEL1, GRPEL2, GSPT1, GTF2E2, GTF2F2, GTF2H3, GTF3C2, GTF3C5, GTF3C6, GTPBP4, GTSE1, GUSB, GZF1, H3-3B, HACD3, HADH, HADHA, HAUS2, HAUS5,
HAUS8, HCN3, HDAC1, HDAC2, HDAC3, HDDC2, HDLBP, HELLS, HENMT1, HIBADH, HIGD1A, HINT1, HLCS, HLTF, HMG20A, HMGA2, HMGB1, HMGB2, HMGB3, HMGN1, HMGN4, HMGXB4, HMMR, HNRNPA1, HNRNPA2B1,
HNRNPA3, HNRNPD, HNRNPDL, HNRNPK, HNRNPL, HNRNPM, HNRNPU, HNRNPUL2, HOMER1, HP1BP3, HPRT1, HROB, HS2ST1, HSBP1, HSD17B12, HSF2, HSP90AA1, HSP90AB1, HSP90B1, HSPA13, HSPA4, HSPA5, HSPA9, HSPD1, HSPH1,
HTATSF1, HYAL2, IARS1, ICE1, ICMT, IDH3A, IER3IP1, IFRD1, IGF1R, IGF2BP3, IGFBP4, IL26, IL7R, ILF2, ILF3, ILRUN, IMMT, IMPDH2, INTS14, INTS2, INTS7, IPO4, IPO5, IPO7, IPO9,
IREB2, ISOC1, ITGA4, ITGB3BP, ITPRID2, ITPRIPL1, IVD, IVNS1ABP, IWS1, JADE1, JADE3, JAM3, JPT1, JPT2, KARS1, KBTBD11, KCMF1, KCTD9, KDELR2, KDM1A, KDM5B, KHDC4, KHDRBS1, KIAA1143, KIAA1671,
KIF11, KIF15, KIF16B, KIF20A, KIF20B, KIF23, KIF2C, KIF4A, KIF5B, KIFBP, KIFC1, KLHL23, KNSTRN, KPNA2, KPNA3, KPNA6, KPNB1, LAMP2, LAMTOR5, LANCL2, LAP3, LAPTM4A, LARS1, LBR, LDHA,
LDHD, LDLR, LIN9, LMAN1, LMBR1, LMNB1, LRP11, LRP8, LRPPRC, LRRC40, LRRC42, LRRC59, LSM11, LSM14B, LTV1, LYST, LZTFL1, M6PR, MACROH2A1, MAD2L1, MAGED4, MAGI3, MAGOHB, MAGT1, MAPK6,
MAPKAP1, MAPRE1, MARCHF5, MARCKSL1, MARVELD1, MASTL, MATR3, MBNL3, MBTD1, MCCC2, MCFD2, MCL1, MCM10, MCM3, MCM4, MCM5, MCM6, MCM7, MCM8, MCMBP, MCUR1, MED10, MED12, MED20, MELK,
METAP1D, METAP2, METTL16, MEX3C, MFN2, MIB1, MICU1, MIPEP, MIS18A, MIURF, MLH1, MLLT11, MMUT, MND1, MOB1A, MON1B, MORF4L1, MPC1, MPHOSPH6, MRFAP1, MRGBP, MRM2, MRPL1, MRPL11, MRPL16,
MRPL19, MRPL24, MRPL3, MRPL35, MRPL40, MRPL41, MRPL51, MRPL52, MRPL57, MRPL58, MRPL9, MRPS15, MRTO4, MSL1, MTAP, MTFR2, MTHFD1, MTHFD2, MTPAP, MTREX, MTRR, MTX3, MUSK, MYC, MYH10,
MYL12A, MYL12B, MYL6, MYNN, MYO19, MZT1, NAA20, NAA25, NAA30, NAA50, NACC2, NAGA, NAMPT, NANP, NAPG, NARS1, NASP, NAT10, NAT8, NCAPD3, NCAPG, NCAPG2, NCAPH, NCBP3, NCOA4,
NCS1, NDC1, NDC80, NDFIP1, NDUFA6, NDUFA8, NDUFAB1, NDUFAF4, NDUFB5, NDUFS2, NDUFV2, NECTIN1, NELFCD, NEMP1, NETO2, NF1, NFATC2IP, NFATC3, NFATC4, NGDN, NGRN, NIF3L1, NIFK, NIN, NIP7,
NIPA1, NIPSNAP1, NIPSNAP2, NKRF, NLE1, NLN, NMT1, NNT, NOB1, NOL10, NOL11, NOL7, NOL8, NOLC1, NOP10, NOP56, NOP58, NPM1, NPR2, NR1D2, NRBP1, NRDC, NREP, NRN1, NSD2,
NSFL1C, NSUN2, NT5C2, NT5C3A, NUCB2, NUCKS1, NUDT5, NUF2, NUP107, NUP153, NUP155, NUP188, NUP205, NUP50, NUP54, NUP58, NUP88, NUP93, NUS1, NUSAP1, OAT, OCIAD1, OLA1, ORC3, OSER1,
OXA1L, OXCT1, OXSR1, P4HA1, PABPC4, PACSIN2, PAICS, PAIP1, PAIP2, PALB2, PALS2, PAPSS1, PARG, PARP1, PARP2, PARP4, PBDC1, PBK, PBRM1, PCBP1, PCDHB11, PCGF5, PCLAF, PCNA, PDAP1,
PDCD2L, PDCD6IP, PDE3B, PDHA1, PDIA3, PDIA6, PDIK1L, PDSS1, PDZD11, PEBP1, PELP1, PEX19, PFDN1, PFDN6, PFN2, PGAM4, PGBD1, PGK1, PGM2, PGRMC1, PHB1, PHF10, PHF5A, PHF6, PHF7,
PHGDH, PHKA1, PHTF2, PIGK, PIGU, PIGW, PIK3R3, PITHD1, PITPNB, PITRM1, PKN2, PKP1, PLAA, PLEKHG1, PLIN4, PLK4, PLRG1, PLS1, PLSCR1, PMAIP1, PMEPA1, PMF1-BGLAP, PMS1, PNMA1, PNO1,
PNPT1, PNRC2, POC1A, POFUT1, POGK, POLA1, POLD3, POLDIP2, POLE3, POLK, POLR1A, POLR1B, POLR1F, POLR2B, POLR2D, POLR2M, PON2, POU3F2, PPA1, PPIA, PPIH, PPIL1, PPIL4, PPIP5K1, PPM1B,
PPM1L, PPP1CB, PPP1CC, PPP1R3D, PPP1R7, PPP1R8, PPP2CA, PPP2R1B, PPP2R5C, PPP3R1, PPP4R1, PPP4R2, PPP4R3A, PPP5C, PPP6C, PPT1, PPTC7, PRC1, PRDM13, PRDX2, PRELID3B, PRG2, PRIM1, PRMT3, PRMT5,
PRNP, PRPF19, PRPF31, PRPF4, PRPF8, PRPS1L1, PRUNE1, PSAT1, PSMA1, PSMA4, PSMA6, PSMB1, PSMB2, PSMB4, PSMB7, PSMC2, PSMC3, PSMC5, PSMD1, PSMD10, PSMD11, PSMD13, PSMD2, PSMD5, PSMD6,
PSMD7, PSMD8, PSME1, PSME3, PSME4, PSMF1, PSMG1, PTGES3, PTPN11, PTPRG, PTTG1, PTTG1IP, PUDP, PUM2, PUS7, PXYLP1, PYROXD1, QTRT2, RAB1A, RAB27A, RAB33B, RAB3GAP1, RABEP1, RACGAP1, RAD18,
RAD21, RAD23B, RAD54L, RAG1, RAI1, RALA, RALGAPB, RAN, RANBP3, RANBP9, RB1, RBBP4, RBBP5, RBBP6, RBBP7, RBBP8, RBFA, RBM17, RBM3, RBM39, RCAN2, RCC1, RCOR1, RDH11, REPS1,
RFC2, RFC4, RFC5, RFX5, RIOK1, RIOK2, RIOX2, RMC1, RMND5A, RNASE1, RNASE7, RNASEH1, RNF103-CHMP3, RNF185, RNF187, RNF20, RNGTT, ROCK1, RORB, RPF1, RPIA, RPL12, RPL14, RPL17-C18orf32, RPL22,
RPL27, RPL29, RPL32, RPL37, RPL4, RPL5, RPL6, RPL7L1, RPN1, RPN2, RPRD1A, RPRD1B, RPS20, RPS24, RPS6, RRAD, RRM1, RRM2, RRP1B, RTEL1, RTF1, RTF2, RTN3, RTN4, RUSC1,
S100A10, S100A6, SACM1L, SAE1, SALL3, SAR1A, SARS2, SCD, SCGB1D1, SCML2, SCRN1, SDAD1, SDC4, SDCBP, SDHB, SDHC, SEC13, SEC14L3, SEC23A, SEC23B, SEC23IP, SEC24A, SEC31A, SEC63, SECISBP2,
SEH1L, SEL1L, SELENOI, SELENOS, SEM1, SEPHS1, SEPHS2, SEPTIN11, SEPTIN2, SEPTIN7, SERBP1, SERTAD2, SET, SF3A3, SF3B1, SF3B2, SF3B3, SFMBT2, SFXN1, SHCBP1, SHMT1, SHMT2, SHQ1, SIGMAR1, SINHCAF,
SKA1, SKIC8, SKP1, SLAIN1, SLBP, SLC12A2, SLC16A1, SLC25A15, SLC25A21, SLC25A28, SLC25A40, SLC29A1, SLC30A6, SLC35A4, SLC35B1, SLC35F2, SLC38A1, SLC39A7, SLC39A8, SLC43A3, SLC44A1, SLC5A6, SLC71A2, SLC7A1, SLF2,
SMAD3, SMAD4, SMARCA2, SMARCC1, SMARCD1, SMC1A, SMC3, SMC5, SMIM13, SMIM15, SMN2, SMU1, SNAP23, SNRNP200, SNRNP40, SNRPA1, SNRPB2, SNRPD2, SNU13, SNUPN, SNX1, SNX5, SNX6, SOAT1, SOAT2,
SOD1, SORT1, SPAST, SPDL1, SPIN4, SPNS1, SPRED1, SPRED2, SPRTN, SPTLC1, SPTLC2, SQLE, SRFBP1, SRI, SRPK1, SRPK2, SRPRB, SRSF1, SRSF10, SRSF3, SRSF6, SS18L1, SSB, SSBP1, SSBP2,
SSRP1, SSX2IP, STAC, STAG2, STARD7, STAU1, STIL, STIP1, STK26, STK32B, STMN1, STMP1, STRBP, STX16, SUCLA2, SUCLG1, SUDS3, SUMO2, SUPT16H, SUPV3L1, SUV39H2, SV2A, SYPL1, SZRD1, TACC3,
TADA2A, TAF15, TAF5L, TAGLN2, TALDO1, TARDBP, TARS1, TASP1, TAX1BP1, TBL2, TBX18, TBX20, TCAF1, TCEA1, TCF12, TCF19, TCFL5, TCP1, TDG, TDP1, TDRKH, TEAD1, TERF2, TES, TEX19,
TEX261, TEX30, TFAM, TFDP1, TFDP2, TFRC, TGOLN2, THAP12, THOC1, TICRR, TIMCC, TIMELESS, TIMM23, TIMP2, TM9SF2, TM9SF3, TMBIM6, TMCO1, TMCO4, TMED10, TMED2, TMED8, TMEM131L, TMEM14A, TMEM165,
TMEM170A, TMEM170B, TMEM230, TMEM245, TMEM33, TMEM38B, TMEM50A, TMEM54, TMEM9B, TMOD3, TMSB10, TMX1, TMX4, TNNI3, TNPO1, TNPO2, TNPO3, TOMM20, TOMM22, TOMM5, TOMM6, TOMM70, TOP1, TOP2A, TOP2B,
TOPBP1, TOX4, TP53BP1, TP53RK, TPGS2, TPI1, TPX2, TRA2B, TRAK1, TRAM2, TRAPPC1, TRAPPC10, TRAPPC3, TRIM26, TRIM44, TRMT61B, TSHZ3, TSLIG3A, TSLIG3B, TSPAN2, TSR1, TTC19, TTC3, TTC33, TTF1,
TTF2, TTK, TTLL4, TUBB6, TUBGCP3, TUBGCP4, TUFM, TWNK, TXLNA, TXLNG, TXN2, TXNDC5, TXNL1, TXNL4A, TXNRD3, TYMS, U2AF1, U2SURP, UAP1, UBA2, UBE2C, UBE2D2, UBE2E1, UBE2E3, UBE2G1,
UBE2K, UBE2N, UBE2Q2, UBP1, UBQLN1, UBR7, UBXN7, UCHL5, UCK2, UFL1, UHMK1, UHRF1, UMPS, UNC13B, UNG, UPF3A, UQCC1, UQCRC2, UQCRH, URM1, USB1, USP1, USP11, USP14, USP32,
USP39, USP47, USP48, USP49, UTP11, UTP14A, UTP20, UTP4, UTP6, UXT, VAPB, VDAC1, VDAC2, VIM, VKORC1L1, VMP1, VPS35, VPS4B, VTA1, VTI1B, WAPL, WARS1, WARS2, WDCP, WDR12,
WDR3, WDR36, WDR43, WDR45B, WDR48, WDR5, WDR75, WDR82, WEE1, WT1, XPO1, XPO5, XPO7, XRCC5, XRCC6, XRN2, XXYLT1, YARS1, YBX1, YEATS4, YIPF2, YKT6, YME1L1, YTHDF2, YWHAB,
YWHAE, YWHAG, YWHAH, YWHAQ, YWHAZ, YY1, ZBTB21, ZC3H7A, ZCCHC2, ZEB2, ZFP1, ZFP91, ZGRF1, ZHX1, ZMPSTE24, ZMYM3, ZMYND19, ZNF106, ZNF207, ZNF22, ZNF239, ZNF24, ZNF275, ZNF281, ZNF367,
ZNF473, ZNF608, ZNF664, ZNF697, ZNF714, ZNF770, ZNRF2, ZSWIM6, ZWILCH, ZWINT
